Organism: Homo sapiens
Source: Harmonizome dataset NIBR DRUG-seq U2OS MoA Box Gene Expression Profiles
Set type: drug perturbation
Association: gene-drug perturbation associations by differential expression of gene following drug perturbation
Measurement: gene expression by RNA-seq

Increased expression (16):
FKBP1A, PABPC1, MYL12B, COX8A, ARID1A, CDC20, EIF5AL1, NDUFA11, ABHD14B, PPDPF, C19orf33, MLF2, HSPBP1, FKBP1C, THOC6, ACTN4

Decreased expression (1):
LIX1L

Gene set: CA-64-LT35_0.1uM
Dose=0.1uM, N-(3-bromo-4-methylphenyl)-4-(pyridin-4-ylmethyl)phthalazin-1-amine, VEGFR-2 (FLK-1/KDR) Inhibitors;Angiogenesis Inhibitors;Inhibitors of Signal Transduction Pathways targeting KDR (Novartis, 6918616)
Link: https://pubchem.ncbi.nlm.nih.gov/compound/6918616
